Gene list: BRD-K72895815_-666_MCF7_24.0_h_10.0_um
Species: Homo sapiens
Database: Harmonizome dataset LINCS L1000 CMAP Signatures of Differentially Expressed Genes for Small Molecules
Set type: small molecule perturbation
Association: gene-small molecule associations by differential expression of gene following small molecule perturbation
Measurement: gene expression by L1000 assay

Increased expression (36):
FGG HBEGF CTSZ SLPI RGCC LTF RND3 ATP6V1D ITGAM DHRS3 SRGN NAMPT CCL5 ALOX5 DKK1 ERGIC2 CDKN2A EPHA2 LCN2 DUSP4 SLC2A5 1060P11.3 RAD23B AKR1B10 GPRC5A
RGS2 GNLY MKNK1 S100A12 TCN1 SLC7A5 EFHD2 SLC12A8 ALDH1A3 FOSL1 PHLDA2

Decreased expression (44):
STK26 TUBA1A GUCY1B1 INSIG1 SLC27A2 CYFIP2 PAH H2BC8 MYH11 MGP ESR1 SELENOP TBC1D16 SCAND1 MUC1 TMSB15A ANPEP SCD LANCL1 CHRDL1 FLNA SERPINA3 AZGP1 AURKB FABP1
PBX1 TOX3 ISG15 DNAJC12 MYB TRAK2 GHR DLC1 CLIC4 GUCY1A1 FDFT1 NAV2 EVL MAP7 CCNG2 CST3 SPEN ITM2A PIK3R1
